# IL1-BT20

Organism: Homo sapiens
Source: Enrichr library LINCS L1000 Ligand Perturbations
Set type: genes differentially expressed after treatment with a ligand
Resource: https://clue.io/

Up-regulated or higher (146):
- AREG (amphiregulin)
- ATF3 (activating transcription factor 3)
- ATP13A3 (ATPase 13A3)
- ATP1B1 (ATPase Na+/K+ transporting subunit beta 1)
- BCL2A1 (BCL2 related protein A1)
- BCL3 (BCL3 transcription coactivator)
- BIRC3 (baculoviral IAP repeat containing 3)
- BTG2 (BTG anti-proliferation factor 2)
- BTG3 (BTG anti-proliferation factor 3)
- C3 (complement C3)
- CCL2 (C-C motif chemokine ligand 2)
- CCL20 (C-C motif chemokine ligand 20)
- CCL4 (C-C motif chemokine ligand 4)
- CCL5 (C-C motif chemokine ligand 5)
- CCN1 (cellular communication network factor 1)
- CD69 (CD69 molecule)
- CD83 (CD83 molecule)
- CDKN1A (cyclin dependent kinase inhibitor 1A)
- CEBPD (CCAAT enhancer binding protein delta)
- CFB (complement factor B)
- CHI3L2 (chitinase 3 like 2)
- CSF2 (colony stimulating factor 2)
- CX3CL1 (C-X3-C motif chemokine ligand 1)
- CXCL1 (C-X-C motif chemokine ligand 1)
- CXCL10 (C-X-C motif chemokine ligand 10)
- CXCL11 (C-X-C motif chemokine ligand 11)
- CXCL2 (C-X-C motif chemokine ligand 2)
- CXCL3 (C-X-C motif chemokine ligand 3)
- CXCL5 (C-X-C motif chemokine ligand 5)
- CXCL6 (C-X-C motif chemokine ligand 6)
- CXCL8 (C-X-C motif chemokine ligand 8)
- CYLD (CYLD lysine 63 deubiquitinase)
- DUSP1 (dual specificity phosphatase 1)
- DUSP2 (dual specificity phosphatase 2)
- DUSP5 (dual specificity phosphatase 5)
- DUSP6 (dual specificity phosphatase 6)
- EDN1 (endothelin 1)
- EGR1 (early growth response 1)
- EGR2 (early growth response 2)
- EGR3 (early growth response 3)
- EHD1 (EH domain containing 1)
- ETS1 (ETS proto-oncogene 1, transcription factor)
- ETS2 (ETS proto-oncogene 2, transcription factor)
- F3 (coagulation factor III, tissue factor)
- FABP7 (fatty acid binding protein 7)
- FN1 (fibronectin 1)
- FOS (Fos proto-oncogene, AP-1 transcription factor subunit)
- FOSB (FosB proto-oncogene, AP-1 transcription factor subunit)
- FOSL1 (FOS like 1, AP-1 transcription factor subunit)
- G0S2 (G0/G1 switch 2)
- GADD45A (growth arrest and DNA damage inducible alpha)
- GBP1 (guanylate binding protein 1)
- GCH1 (GTP cyclohydrolase 1)
- GLRX (glutaredoxin)
- GSAP (gamma-secretase activating protein)
- HBEGF (heparin binding EGF like growth factor)
- ICAM1 (intercellular adhesion molecule 1)
- IER2 (immediate early response 2)
- IER3 (immediate early response 3)
- IKBKE (inhibitor of nuclear factor kappa B kinase subunit epsilon)
- IL1A (interleukin 1 alpha)
- IL1B (interleukin 1 beta)
- IL32 (interleukin 32)
- IL6 (interleukin 6)
- IL6ST (interleukin 6 cytokine family signal transducer)
- IRF1 (interferon regulatory factor 1)
- ISG20 (interferon stimulated exonuclease gene 20)
- JUN (Jun proto-oncogene, AP-1 transcription factor subunit)
- JUNB (JunB proto-oncogene, AP-1 transcription factor subunit)
- KLF6 (KLF transcription factor 6)
- KYNU (kynureninase)
- LAMC2 (laminin subunit gamma 2)
- LCN2 (lipocalin 2)
- LIF (LIF interleukin 6 family cytokine)
- LIPG (lipase G, endothelial type)
- LTB (lymphotoxin beta)
- LTF (lactotransferrin)
- LYN (LYN proto-oncogene, Src family tyrosine kinase)
- MAFF (MAF bZIP transcription factor F)
- MAP2K3 (mitogen-activated protein kinase kinase 3)
- MAP3K8 (mitogen-activated protein kinase kinase kinase 8)
- MCL1 (MCL1 apoptosis regulator, BCL2 family member)
- MIR22HG (MIR22 host gene)
- MMP9 (matrix metallopeptidase 9)
- MYC (MYC proto-oncogene, bHLH transcription factor)
- NAB1 (NGFI-A binding protein 1)
- NAMPT (nicotinamide phosphoribosyltransferase)
- NFKB1 (nuclear factor kappa B subunit 1)
- NFKB2 (nuclear factor kappa B subunit 2)
- NFKBIA (NFKB inhibitor alpha)
- NKX3-1 (NK3 homeobox 1)
- NNMT (nicotinamide N-methyltransferase)
- NR4A1 (nuclear receptor subfamily 4 group A member 1)
- NR4A3 (nuclear receptor subfamily 4 group A member 3)
- NTRK2 (neurotrophic receptor tyrosine kinase 2)
- PDE4B (phosphodiesterase 4B)
- PDZK1IP1 (PDZK1 interacting protein 1)
- PFKFB3 (6-phosphofructo-2-kinase/fructose-2,6-biphosphatase 3)
- PHLDA1 (pleckstrin homology like domain family A member 1)
- PHLDA2 (pleckstrin homology like domain family A member 2)
- PLAT (plasminogen activator, tissue type)
- PLAU (plasminogen activator, urokinase)
- PLAUR (plasminogen activator, urokinase receptor)
- PLPP3 (phospholipid phosphatase 3)
- PTX3 (pentraxin 3)
- RAC2 (Rac family small GTPase 2)
- RCAN1 (regulator of calcineurin 1)
- RELB (RELB proto-oncogene, NF-kB subunit)
- RIPK2 (receptor interacting serine/threonine kinase 2)
- S100A12 (S100 calcium binding protein A12)
- S100A6 (S100 calcium binding protein A6)
- SAMD4A (sterile alpha motif domain containing 4A)
- SAT1 (spermidine/spermine N1-acetyltransferase 1)
- SELE (selectin E)
- SERPINA1 (serpin family A member 1)
- SERPINA3 (serpin family A member 3)
- SGK1 (serum/glucocorticoid regulated kinase 1)
- SLC11A2 (solute carrier family 11 member 2)
- SLC2A6 (solute carrier family 2 member 6)
- SLC39A8 (solute carrier family 39 member 8)
- SLCO4A1 (solute carrier organic anion transporter family member 4A1)
- SMAD3 (SMAD family member 3)
- SOCS1 (suppressor of cytokine signaling 1)
- SOD2 (superoxide dismutase 2)
- SPRY2 (sprouty RTK signaling antagonist 2)
- SUSD6 (sushi domain containing 6)
- TAP1 (transporter 1, ATP binding cassette subfamily B member)
- TCIM (transcriptional and immune response regulator)
- TFPI2 (tissue factor pathway inhibitor 2)
- TICAM1 (TIR domain containing adaptor molecule 1)
- TNF (tumor necrosis factor)
- TNFAIP2 (TNF alpha induced protein 2)
- TNFAIP3 (TNF alpha induced protein 3)
- TNFAIP6 (TNF alpha induced protein 6)
- TNFRSF10B (TNF receptor superfamily member 10b)
- TNFRSF11B (TNF receptor superfamily member 11b)
- TNIP1 (TNFAIP3 interacting protein 1)
- TRAF1 (TNF receptor associated factor 1)
- TRIB1 (tribbles pseudokinase 1)
- UGCG (UDP-glucose ceramide glucosyltransferase)
- UPP1 (uridine phosphorylase 1)
- VCAM1 (vascular cell adhesion molecule 1)
- WTAP (WT1 associated protein)
- YRDC (yrdC N6-threonylcarbamoyltransferase domain containing)
- ZC3H12A (zinc finger CCCH-type containing 12A)
- ZFP36 (ZFP36 zinc finger CCCH-type)

Down-regulated or lower (154):
ADH1B AHNAK AHNAK2 AKR1B10 AKR1C3 ANXA9 APOB APOC3 ASPM ATXN10 AUTS2 B3GNT1 BCHE BLNK BPHL C14orf132 C7 CA2 CALD1 CAMK2N1 CAP2 CBX6 CDH1 CEBPA CEP15
CES2 CLCA2 CLIC3 CLIC5 COL18A1 COL4A5 COLEC12 CPT1A CRABP2 CTDSPL CXCL12 CYP3A5 CYP4B1 DAPK1 DCAF10 DNAJA3 DPT DSC2 EMP2 EMX2 ENPP2 EPHX1 F13A1 FABP4 FCER1A
FCGR2B FLRT3 FN1 FOXN3 FZD7 GADD45B GAS1 GATA3 GJA1 H2AC25 HACD3 HDHD5 HES1 HMGCS2 HMOX1 HOXA5 HOXB2 HOXB6 HOXB7 HOXC6 HPGD IL13RA1 ITGBL1 KIF20A KLK5
KLK8 KRT4 LAMA4 LAMB1 LEPR LGALS4 LY6E LYVE1 MAOA MECOM MEIS1 MPZL2 NFATC3 NFIB NOTCH3 NR2F2 NUPR1 NYNRIN OLFML3 PBX1 PCDH7 PCGF2 PEX11A PIK3C2B PPL
PPP1R3C PRAME PRKAR2B PRKCB PRKCD PRR15L PTPN13 PTPRF PTPRK PURA QRSL1 RNASE1 RNASE4 RNASE6 RPL31 RXRA S100A14 SAMM50 SCD SDC1 SEC63 SEPTIN10 SERPINB3 SERPING1 SESN1
SH3BGRL SH3BP5 SLC1A1 SLC4A4 SLIT3 SOSTDC1 SOX11 SUCLG2 TCAF1 TCF4 TM4SF4 TMCC1 TMEM47 TOP2A TP53TG1 TPD52L1 TRIB3 TSC22D3 TTC39A TWF1 TWIST1 TYRP1 UBQLN2 VANGL1 WFS1
ZNF395 ZNF423 ZNF467 ZSCAN31
